Gene list: STAT3 DEFICIENCY MOUSE GSE6846 CREEDSID GENE 85
Species: Mus musculus
Database: Enrichr library TF Perturbations Followed by Expression
Study: GSE6846
Set type: genes differentially expressed after knockdown, knockout, mutation or overexpression of the named gene
Resource: http://www.ncbi.nlm.nih.gov/geo/

Up-regulated or higher (272):
Clec7a, Ddx5, Selenof, S100a8, Cd68, Sgk1, Nfe2l2, Vasn, Ptp4a1, Cd200, Tnfrsf12a, Rps7, Lgals1, Etv5, Npm1, Lilrb4a, Plagl1, Rps3, Mrc1, Clint1, Dnajb9, Rps12, App, Hbegf, Atf3,
Rpl36a, Cd53, Lcp1, Vmp1, Cxcl2, Plet1, Rpl12, Psmb9, Arf1, Clec4e, Il1a, Slc16a1, Lgals9, Ube2d3, Pnp, Nrn1, Cybb, Myl6, Mylip, Rps10, Selenok, Eif5, Dennd5a, Hspa5, Oat,
Oser1, Actb, Rab7, Xdh, Nptn, Mpeg1, Ptbp1, Cdh16, Basp1, Tcp11l2, Cytip, NR1I4, Fxyd5, H3f3b, Cish, Dhx15, Arg2, Capza2, Cd52, Apoc1, Sftpd, Cpm, S100a9, Tpm4, Hnrnpf,
Arf4, H2az1, Herpud1, Psap, Pfn1, Krt23, Ang, Alox5ap, Ccl5, Cd81, Lgals3, Tyrobp, Rpl41, Asah1, Eif1, Rps23, Myh7, Gjb6, Sumo2, Lsp1, Ppp1ca, Fdx1, Itm2b, Srsf3, Ccr7,
Pcna, Plek, Klf4, Clu, Myc, Rapgef2, Nme2, Tsc22d1, Csrp1, Il33, Cd44, Tgm2, Marcksl1, Mpc1, Sftpb, Ctsz, Vasp, Atp6v1a, Laptm4a, Lpl, Atp1b1, Cdc42, Rps24, Sh3bgrl, Lcn2,
Manf, Picalm, Spp1, Tomm20, Sar1b, Cst3, Il1b, Gapdh, Eif4a1, Pkm, Anxa4, Vim, Sqstm1, Rcan1, Slc3a2, Cd14, Fcgr4, Clic4, Cd83, Srsf7, Ywhaq, Gstt1, Dnaja1, Spcs2, Cd9,
Rab1a, Pi4k2b, Eci1, Gprc5a, Plac8, Ramp3, Npc1, Rbm7, Ifi27, Hexim1, Rpl9, Rpl19, Wsb1, Rps9, Cyb5r3, Actg1, Psmb7, Hspa1b, Srsf5, Glul, Hspa1a, Cat, Anxa1, Apoe, Nedd4,
C1qa, Csde1, Itprid2, Maob, Slc12a2, Psmd8, Errfi1, Il18, Atp5f1b, Fpr2, Ccl17, Aplp2, Krtap17-1, Hadh, Nipal1, Rpl10a, Myh6, Rps27l, Ezr, Fcer1g, Snx2, Ccrl2, Eif4a2, Serp1, Psmb4,
Cd36, Msn, Rap1a, Enpep, Actr3, Wdr1, B2m, Calm2, Mgst1, Wls, Ppic, Srsf2, Rps25, Maff, Slc38a2, Gzma, Tlr2, Flna, Ctsh, Fgfr2, Sat1, Rnase4, Septin7, Baiap2l1, Lgi3,
Csf1r, Rpl35a, Eeig2, Rgcc, Zfand5, Rpl11, Serinc1, Ddx17, Scgb1a1, Ptgs2, Cnbp, Ppia, Fam117a, Tmsb4x, Ctss, Anxa3, Prpf8, Atp6v0d2, Eif3e, Ctsd, Cap1, Arl6ip5, Thbs1, Rpl4, Amd1,
Ddx3x, Rap1b, Arl1, Rpl5, Rps2, Cyba, Pdia3, Tmsb10, Itgb2, P2ry10, Hsp90b1, Tnfaip3, Cct6a, Srgn, Coq10b, Ifitm3, Atf4, Rps15a, Plbd1, Ifi30, H3f3a, Emb

Down-regulated or lower (246):
Abca3, Abcc3, Abcd3, Aco2, Acot7, Acoxl, Acsl5, Ager, Ak7, Alas1, Alas2, Aldh1a1, Aldh3a1, Arhgdia, Arl3, Atp10d, Atp5f1d, Atp5mc3, Atp6v0d1, Atp6v0e, Bag1, Bcam, Bex1, Bhlhe40, Bpifb1,
Bsg, Btg2, C3, C6, Cav1, Cbr3, Ccnd1, Ccnl1, Cd24a, Cd3d, Cdh1, Cdkn1c, Cebpa, Chchd10, Cited2, Cldn10, Cldn4, Clic3, Cndp2, Col3a1, Col6a1, Col6a2, Cox5a, Cox6a1, Cox6b1,
Cox7a2, Cp, Crip1, Crip2, Ctdsp1, Cxcl17, Cyb5a, Cyp2s1, Cyp4b1, Dbi, Dcn, Ddit4, Dntt, Drc12, Dusp1, Dynlrb2, Eef2, Efemp1, Egr1, Eif3f, Elob, Elof1, Elovl1, Fabp5, Fads1,
Fah, FAM183BP, Fasn, Fos, Fosb, Foxa2, Gabarap, Gclc, Gja1, Glo1, Gpam, Gpx1, Gpx2, Gpx4, Gsn, Gstk1, Gstm1, Gstm2, Gstp1, H2aj, H2bc4, H6pd, Hdc, Hmgcs1, Hp,
Hsp90ab1, Hspb1, Icam1, Ier2, Ier3, Igfbp5, Irf1, Irx3, Itih4, Jun, Junb, Klf10, Klf2, Klf6, Krt19, Krt8, Lamp1, Laptm4b, Ldha, Ldhb, Limd2, Lpcat1, Lrp10, Lypd2, Map1lc3a,
MARC2, Mgp, Mid1ip1, Mien1, Mtch1, Muc1, Myh14, Naxe, Ndufa1, Ndufa12, Ndufa13, Ndufa2, Ndufb11, Ndufv3, Nfkbia, Noct, Npc2, Nr2f6, Nudc, Nupr1, Osgin1, Pcbp2, Pebp1, Pgd, Phc2,
Phlda1, Plekhb1, Plin2, Pltp, Pnrc1, Polr2a, Polr2i, Polr2l, Pon1, Ppid, Ppp2r1a, Prdx6, Prom1, Prr15l, Prss8, Psenen, Ptprf, Pygb, Rag1, Reg3g, Rhob, Ripk4, Zfp36, Rnf186, Romo1,
Rpl14, Rpl18a, Rpl21, Rpl23, Rpl23a, Rpl36al, Rpl37a, Rpl38, Rpl8, Rplp0, Rplp2, Rps11, Rps13, Rps26, Rps28, Rps29, Rpsa, S100a11, S100g, Scgb3a1, Scgb3a2, Scnn1a, Scnn1b, Sdc4, Selenbp1,
Selenop, Selenow, Sfn, Sgpp2, Slc25a39, Slc34a2, Snhg8, Snx17, Acat2, Socs3, Sod1, Sox2, Spint2, Sqle, St14, Stard10, Stat3, Taf10, Tceal9, Tcp1, Tecr, Tinag, Tkt, Tma7, Tmbim6,
Tmc4, Tmem109, Tmem176a, Tmem176b, Tmem212, Tmem50b, Tmem98, Tppp3, Tst, Tuba1a, Tuba1b, Tuba4a, Tubb2b, Tuft1, Txnip, Ubc, Uba52, Uqcrb, Vcp, Wfdc2, Ywhae
